# BRD-K11540476_-666_A549_24.0_h_10.0_um

Organism: Homo sapiens
Source: Harmonizome dataset LINCS L1000 CMAP Signatures of Differentially Expressed Genes for Small Molecules
Set type: small molecule perturbation
Association: gene-small molecule associations by differential expression of gene following small molecule perturbation
Measurement: gene expression by L1000 assay

Increased expression (53):
- 1060P11.3
- ABL1 (ABL proto-oncogene 1, non-receptor tyrosine kinase)
- APP (amyloid beta precursor protein)
- ASGR2 (asialoglycoprotein receptor 2)
- BCL3 (BCL3 transcription coactivator)
- CALR (calreticulin)
- CCDC85B (coiled-coil domain containing 85B)
- CCL4 (C-C motif chemokine ligand 4)
- CCNF (cyclin F)
- CCR2 (C-C motif chemokine receptor 2)
- CD8A (CD8 subunit alpha)
- CHST2 (carbohydrate sulfotransferase 2)
- CLU (clusterin)
- COBL (cordon-bleu WH2 repeat protein)
- COL6A2 (collagen type VI alpha 2 chain)
- COL9A3 (collagen type IX alpha 3 chain)
- COLEC12 (collectin subfamily member 12)
- ENPP2 (ectonucleotide pyrophosphatase/phosphodiesterase 2)
- GABRE (gamma-aminobutyric acid type A receptor subunit epsilon)
- GNLY (granulysin)
- HMGA1 (high mobility group AT-hook 1)
- IL32 (interleukin 32)
- KLHL9 (kelch like family member 9)
- LGALS1 (galectin 1)
- MARCHF3 (membrane associated ring-CH-type finger 3)
- MMP11 (matrix metallopeptidase 11)
- NEBL (nebulette)
- NKG7 (natural killer cell granule protein 7)
- NRGN (neurogranin)
- NSDHL (NAD(P) dependent 3-beta-hydroxysteroid dehydrogenase NSDHL)
- PITX1 (paired like homeodomain 1)
- POLR2I (RNA polymerase II subunit I)
- POPDC3 (popeye domain cAMP effector 3)
- PRSS3 (serine protease 3)
- PRUNE2 (prune homolog 2 with BCH domain)
- PTPRN2 (protein tyrosine phosphatase receptor type N2)
- RELB (RELB proto-oncogene, NF-kB subunit)
- RNF167 (ring finger protein 167)
- RRBP1 (ribosome binding protein 1)
- S100A12 (S100 calcium binding protein A12)
- S100P (S100 calcium binding protein P)
- SDC4 (syndecan 4)
- SERPINA1 (serpin family A member 1)
- SFRP1 (secreted frizzled related protein 1)
- SOX9 (SRY-box transcription factor 9)
- SPATS2L (spermatogenesis associated serine rich 2 like)
- STX1A (syntaxin 1A)
- TBCB (tubulin folding cofactor B)
- TCN1 (transcobalamin 1)
- TF (transferrin)
- TNFAIP3 (TNF alpha induced protein 3)
- WNT5A (Wnt family member 5A)
- ZFP36L1 (ZFP36 like 1 zinc finger CCCH-type)

Decreased expression (121):
ABCC3, ACTN1, ADI1, ALCAM, AMIGO2, ARMCX2, ARPP19, ATP6V0B, BASP1, BCAT1, C6orf62, C7, CAV1, CAV2, CBS, CCL19, CCN1, CCN2, CCND3, CD52, CDK4, CLINT1, COL11A1, COMP, CRIM1,
CXCL14, CYP1B1, DAB2, DDX42, DDX60, DLD, DNAJC2, EEF1AKMT3, EFEMP1, EIF5A, EPHA3, FABP4, GPC4, GPRC5B, GPX3, GULP1, HEATR1, HLA-DQA1, HNRNPH1, HOXD1, HPGD, ID3, IGF1, IGF1R, IGFBP7,
IRS1, KIF2C, KLHDC2, LAMP3, LEF1, LGR4, LHFPL6, LY96, MET, MFAP5, MRPS30, MSH6, MTHFD2, NEDD4L, NR3C1, NUP62, NUSAP1, PAICS, PARP2, PDGFC, PEG10, PHF20, PIK3C2A, PLS3, PPARG,
PPM1B, PRKD3, PRPF4, PTGER4, PTP4A1, RALA, RBM15B, RBM3, RGS13, RGS5, RRP1B, SAP30, SC5D, SEMA3C, SERINC5, SFN, SGK1, SIK1, SKP1, SLC75A1, SMAD3, SMS, SORBS3, SORL1, SPINK2,
SULT1C2, SYBU, TAGLN, TBC1D9, TFPI2, THBS1, THUMPD1, TM4SF1, TMEM106B, TNS3, TOP2A, TOX, TSPAN31, TXNDC9, TYRP1, UGCG, USP1, WT1, YWHAE, ZFPM2, ZMYM2
